CTNNB1 (DataSet_03_058)
Homo sapiens, KnockTF

Method: differential expression after knockdown or knockout of a transcription factor or cofactor; direction is not given

Most changed genes, in the source's order (500):
SAMD9, IFI44L, AGR3, CMPK2, IFI44, ABCA12, IFIT3, PSMB8, BST2, OAS2, PSMB9, FGF13, IFI27, IFIT1, LAMP3, SYBU, HERC5, DDX60, SCUBE2, UBE2L6, ERRFI1, HMCN1, COL3A1, CALCR, CRISP3,
SHFL, IFIT2, USP18, COL5A2, SLITRK6, PLCB4, ELAPOR1, RTP4, SLC2A10, CDH18, AGR2, PKIA, GBP3, NMI, SELL, CAV1, OAS1, SP110, PKIB, TRANK1, VAV3, CCDC83, SULF1, PARP9, ASCL1,
RLN2, DSCR8, MAP2, PARP12, TRIM22, MUCL1, CEACAM6, MX1, GRB14, XAF1, UGDH, BMP5, IFITM1, FHL1, SPRR1B, UBE2E2, CSTA, ITM2A, CD36, IFIT5, FAS, BATF2, GALNT7, DDX60L, OAS3,
TAP1, MACC1, CDCA7L, TMEM87B, ARNT2, S100P, SLC16A14, SOX9, NTN4, MAP4K3, ARRDC3, GLRA3, FZD6, TRIM16, SH3BGRL, RIGI, STAT1, KLK11, KRT23, CEACAM5, PCDH8, AKR1C3, NELL2, IFIH1, TFF3,
SCIN, BAX, MX2, B3GALNT1, TNFSF10, FAT1, RSAD2, MEIS2, CLDN5, SLC16A6, H2BC4, FABP5, ARMCX2, FOXI1, ISG15, LGALS3BP, HERC6, KRT6A, RAP2C, FSIP1, HMGN5, UPK3A, CA2, KLF4, RAMP3,
GMPR, CSGALNACT1, LOXL1, MALL, CYFIP2, NCEH1, H2BC17, CCR1, ULBP2, PLAT, TIMP2, FILIP1L, SIDT1, KRT20, UGT2B15, PMAIP1, MATCAP1, TAP2, BLNK, TPK1, SOX2, PRRG1, COL4A6, NUCB2, PAPSS2,
CALB2, SYCP2, DTX3L, CPE, SLIT2, CASP7, H4C8, APOD, GPR137C, TRIM21, ATP6V0A4, APOL3, AGBL2, AREG, HDX, CCL26, RDX, PCDH10, OASL, FPGT, PABPN1, TAF1D, MAP3K14, RIT1, AMIGO2,
PDIK1L, SAMHD1, PLSCR1, LOC100190986, MUC1, RBM43, FAR1, ATP8B2, ASPDH, CAV2, MVP, HOMER1, TCEAL8, HLA-B, EIF2AK2, HLA-C, GIMAP2, PARP14, WIPI1, GNA14, ELOVL7, SNORA72, SPAG1, MFSD6, TMEM45A,
TRIM5, H3C2, SLC1A1, PCDH7, EGR3, TDRD7, CTSC, CCPG1, PYGL, H2BC11, S100A14, PXDN, NT5C2, OPHN1, PLS1, GPX8, CLIC3, NPY1R, BEX5, CKM, LYSMD3, COL4A5, RERG, MBNL3, PCDHB14,
CLSTN2, CD163L1, LYN, FEM1C, SAXO6, IRF7, CDK6, NIPSNAP3A, RPS6KC1, SH2D4A, STC1, AHR, KCNE4, ANXA1, ZBTB41, TP53INP2, GPATCH2, PRICKLE2, HLA-A, LOC155060, SP100, SMAD1, HNRNPA1, WDR5B, TMEM140,
ZNF708, IFI35, TRIM38, TGIF2, DUOXA2, C9orf152, DLST, PKD2, CTHRC1, RNF149, COBL, IRF2, ARRDC4, RASGRP1, ENPP5, RAMP1, CITED4, DHRS3, SPATA18, GPCPD1, MAFF, PROCR, RAB30, HSF2BP, ADGRF4,
TMEM123, MYD88, MOV10, IFT70B, SDC1, SLC46A3, PLCXD3, CYP26A1, FLRT3, CCL5, ASTN2, GFPT1, TRIM6, CFAP44, CYP1B1, PCDHB16, RLF, EAF1, CXCL14, KRTAP4-5, GCHFR, FBXO16, MLKL, NR4A2, CAPN2,
GFRA1, BAMBI, MIX23, RND3, ATP6V1A, ZBTB6, FRK, RAD51AP1, ANKHD1, DCLK1, TNFRSF21, NFKBIZ, CTNND2, TFAP4, THRB, CTSH, ASB9, NRIP1, SGPP2, S100A16, SEC24D, SLC16A9, CADPS2, SMAP2, IRX4,
DPYD, IFI6, PPIL4, FCGRT, MNS1, HIGD1A, CTSO, FERMT2, OTUD6B, FOXB1, TBC1D23, VANGL1, SLC41A2, CLGN, PIBF1, VANGL2, RFXAP, KAT2B, VMA22, ZNF700, INPP1, CHAC1, LRRC3, CALM1, TMEM154,
ZNF251, UBE2M, PLPP1, STT3A, REEP3, ID2, ARL15, LRG1, MOCS3, CHUK, NR2F2, DYNC2LI1, NLRC5, KEL, CORO1A, ARMCX3, MSMB, ISG20, ZNF30, RNF166, C14orf132, RFWD3, SLPI, TFF1, MATN3,
PLIN2, HEATR4, ZNF117, EIF4EBP1, CIRSR, GRAMD1C, ITIH2, FGL1, SLC9A7, ADM, KCNA5, SETBP1, ZDHHC23, ZHX1, PTGFRN, COXFA4L3, CXCL12, PROC, PNPT1, ZNFX1, TM4SF1, MAST1, ZBTB2, GPNMB, SOCS6,
LRRCC1, MYO1A, SYNPO2, SGMS1, HINT3, NLRP7, HMGCLL1, NDRG4, FBXO27, MBOAT1, UBE2QL1, PIGA, TESC, FBXO17, SPOCK1, EML1, LSM5, BACE2, ZG16B, OR3A3, NPY5R, ATP8B1, C3orf52, TNS3, AP1S1,
RPA2, PCP4, SYTL1, SEMA3C, ARMC5, KLHL15, PADI3, BBS7, BATF, DMD, CTR9, STK31, HECTD1, IGFBP6, CARNMT1, NECTIN3, SDR16C5, LARGE1, FBXL9P, FRMD3, PCGEM1, GPR87, ITPRIPL1, KCNS1, SLK,
PLEKHF2, SASH1, GNB4, GRAP, SLC35A5, DCAF17, TERF1, NBPF4, SH3RF1, MARCKS, PITPNB, SERPINA1, FBXL5, COX17, PIK3R6, LIF, TIMM50, GALK1, RILP, DENND4A, CTBS, STX17, GPRC5B, MOCS2, FUZ,
UNKL, SGMS2, SNRPN, H2BC21, CLDND2, OR51I2, SDCBP, PLPPR5, WTIP, FNBP1L, IGF1R, GPRIN3, SFXN1, PEAR1, OPTN, TM7SF3, ARF4, KPNA5, BMPR1B, POLQ, GPR158, FCN3, DUSP4, PHOSPHO2, MLLT11
